Set: BRD-U70626184_BI-2536_A375_24_h_1.11_um
Species: Homo sapiens
Database: Harmonizome dataset LINCS L1000 CMAP Signatures of Differentially Expressed Genes for Small Molecules
Set type: small molecule perturbation
Association: gene-small molecule associations by differential expression of gene following small molecule perturbation
Measurement: gene expression by L1000 assay

Increased expression (49):
TSPAN13, MID1IP1, NFE2, GPNMB, TMT1A, GSTO1, RARRES2, SORL1, CDC27, PROM1, TFAP2A, TYROBP, ALOX5, BST2, HMGCS1, ENC1, SRGN, RPS4Y1, LXN, SCD, MMP7, CDH1, FXYD2, VAMP8, GDF15,
CD52, CD24, TACSTD2, EZR, STAT1, FIS1, ANXA4, IL32, CD200, KRT18, SC5D, SERPINB1, HLA-DQB1, PAPSS2, CETN2, JUND, DNTT, KRT19, DHRS2, 1060P11.3, MSMO1, MBNL2, NUDT4, MXRA5

Decreased expression (40):
KRT5, FBXL12, NEFH, SCG2, CYTL1, ZIC1, SFRP1, DPYSL3, NEFL, DPYSL2, GPM6A, COL9A3, CADM1, KCNMA1, MT1X, PRKCA, ITM2A, EPHA3, FABP4, COL4A2, MAP1B, RAB4A, NID1, CLPX, ENPP1,
SPARC, BID, TMEM158, TIMP3, INAVA, COL4A1, POSTN, TGFB1I1, CCND1, BIN1, NOSIP, CALCA, CRELD2, IRS2, PPP3CA
